Organism: Mus musculus
Source: Enrichr library Gene Perturbations from GEO
Set type: genes differentially expressed after knockdown, knockout, mutation or overexpression of the named gene
Resource: http://www.ncbi.nlm.nih.gov/geo/

Up-regulated or higher (337):
Arl6ip1 Morf4l1 Idi1 Nop10 Timm23 Fasn Rpl13 Pemt Ppa1 Elovl2 Cfhr1 BC004004 Hdlbp Rps26 Psma4 Mt1 Lrg1 Idh1 Pck1 Atp5f1c Sod1 Dnaja3 Mtch2 Vkorc1 Tuba1b
H1f0 Ca14 Atp5po Tm7sf2 Cfhr2 Acsl5 Cyp2c67 Scd1 Prdx1 Gspt1 Rps24 Cox7b Vps28 Rpl7a Gtf2a2 Acly Pzp2 Dbi Gm6570 Lpin1 Cox17 Ces3a Rpl27a Fads1 Cox5b
Samm50 Pah Cfhr4 Rpl27a-ps4 Mst1 Pcbp1 Serpina3c Cebpb Sumo3 Serpinf2 Ang Pdhb Cyc1 Lgals9 Hal Txn1 Ndufa7 Psmb6 Srpra Rxrb Apoa4 Rpl6 Ifitm3 Upp2 Ndufs6
Alas1 F10 Rpl5 Itih2 Fdx1 Elob Rpl3 Ubl5 Tram1 Romo1 Ndufb3 Saa3 Psma2 Dscaml1 Sc5d Gm11353 Etfb H2-Q10 Rplp0 Rbm3 Gm10221 Rpl28 Apoc2 Rps7 Fga
Dvl1 Gdi2 Mocs2 Serpina10 Uqcrb Ndufa5 Rpl23a Hmgcs1 Gstz1 Spp1 Ndufb7 Ldha Cox7c Slc37a4 Fxyd1 Tff3 Ebp Sem1 Ndufa11 Ccl9 Hsd3b5 Rpl34 Ndufab1 Atp5pf Rnf10
Fgb Msmo1 Apcs Ptms Lss Apoc4 Cebpa Ndufv2 Dmgdh Tpt1 Amfr Gnai3 Sqle Cd164 Mcm10 G6pc1 Uox LOC100048884 Phyh Saa-ps Cyp2c70 C4a Mrpl51 Rps3a1 Rpl7
Rbp1 Ppib Cps1 Fdps H3c14 Ndufs3 Vtn Dpm3 Etfdh Glud1 Rpl10a Rack1 Nsdhl Mup7 Sptssa Bhmt Ahsg Polr2l Ndufb11 C4bp Srebf1 Msrb1 Rpl37a Rps16-ps2 Rps10
Rps6 Sec16a Slc22a28 Cfh Hagh Rps15a Ces1c Akr1c13 Rps18-ps6 Rps17 Btf3 Dhrsx Tpi1 Errfi1 Gtpbp4 Adh5 Rps5 Cela1 C9 Uqcr11 Igfbp2 Atp5f1e Ubb Hsp90b1 H2af-ps2
Snap47 Rtraf Psmb4 Fmo5 Rps19 Dld Hspa9 Rnasek Thrsp Gorasp2 Rps11 Cox7a2 Gabarap Pcyox1 Krtcap2 Eif3c LOC67527 Slc25a25 Ndufb9 Afm Ca5a Hhex Ssr3 Gapdh Ddc
Cyb5r3 Mrps21 Ddt Uqcrh Saa2 Inhca Rbp4 Ndufc1 Gcsh Ndufa8 Hspa5 Atp5mj Nherf1 Hsd17b2 Gpam Rpl41 Prdx4 Bhmt2 Gm15772 Plg Rpl36 Gstk1 Ndufb10 Fkbp11 Acsl1
Mug3-ps Egfr Rpl8 Slc22a30 Mcfd2 Ldlr Nrp1 Igkv6-23 Mug1 Slc25a15 Hint1 Tmem97 Tmem14c Osbpl1a Serpinc1 Sec61b Calm2 Kng1 Rnf149 Atp6v1g1 Slc10a1 Ndufa3 Psmb3 Atox1 Manf
Lifr Slc35b1 Cops6 Itih4 Dynll1 Ybx1 Snrpe Sdhd Rsrp1 Chchd10 Pgk1 Ttr Qdpr Hmgn1 Serp1 Xbp1 Orm1 Ppia Itih1 Sec61a1 Sephs2 Rpl22l1 Naxe Chchd3 Cfi
Lamp2 Igf1 Cyp7b1 Tbca Fabp5 Snrpd2 Apom Taf10 Cyp3a11 Tst Lect2 Hes6 Mdh2 Il1r1 Fgg Tmed4 Sdc4 Clu Hc Rps27a Serpina3n Itih3 Ginm1 Fdft1 Mrpl52
Rps23 Mt2 Gamt Atp6v0c Ptma Tat Sec61g H3f3a Uqcr10 Hspe1 Wfdc21 Orm2

Down-regulated or lower (263):
Aadac, Abcb4, Abcc3, Abcg2, Acaa1a, Acaa1b, Acaa2, Acadm, Acox1, Acp5, Actg1, Adh1, Adipor2, Ak2, Akr1a1, Akr1c6, Akr7a5, Alas2, Aldh1a1, Aldh1a7, Aldh2, Aldh3a2, Aldh7a1, Aldob, Ambp,
Amy1, Anxa5, Aox1, Apoa1, Apoa5, Apoc1, Apoe, Aqp8, Aqp9, Arg1, Asgr1, Atp5mk, AW112010, Azgp1, B2m, Baat, C1qa, C1qc, C3, Ca3, Cd1d1, Cd1d2, Cd59a, Cd5l, Cd74,
Cd81, Cdo1, Ces1d, Ces1g, Chpt1, Cideb, Cmbl, Comt, Cox6a1, Cpt2, Creg1, Cryz, Cstb, Scp2, Ctsd, Ctss, Ctsz, Cxcl1, Cxcl13, Cyb5a, Cyb5b, Cyp1a2, Cyp2a12, Cyp2a5, Cyp2c38,
Cyp2c39, Cyp2c50, Cyp2d10, Cyp2d12, Cyp2d26, Cyp2e1, Cyp2f2, Cyp3a25, Cyp4a10, Cyp4a12b, Cyp4v3, Dcn, Dhrs4, Dio1, Dnaaf10, Ech1, Eci1, Eci2, Eef1a1, Lbp, Eif1, Elovl5, Ephx1, Ephx2, Erdr1x,
Esd, F11r, F2, Fabp1, Fabp2, Fah, Fam120a, Fbp1, Fmo1, Fth1, Ftl1-ps2, G0s2, Gabarapl1, Gc, Gclc, Rgs16, Gdpd3, GM19491, Gm4354, Gnai2, Gnas, Gnmt, Gnpnat1, Gpx4, Grina,
Gsta2, Gsta3, Gstm1, Gstm3, Gstm6, H2-Aa, H2-D1, H2-Eb1, H2-K1, H2-K2, H2-Q7, H2-T18, H2bc4, Hadh, Hba-a1, Hba-a2, Hbb-b1, Hbb-b2, Hebp1, Hgd, Hk1, Hmgcl, Hmgcs2, Hmox1, Hp,
Hpx, Hsd11b1, Hsd17b10, Hsd17b11, Hsd17b4, Hsd3b7, Hsp90ab1, Hspa8, Id2, Ifi27, Iigp1, Inmt, Itm2b, Keg1, Krt8, Lamp1, Laptm5, Lgals1, Lonp2, Ly6a, Ly6e, Lyz2, Man2a1, Gck, Marco,
Mgst1, Mia2, Mia3, Mmut, Mpeg1, Mug2, Mup3, Mup4, Mup5, Ndufb5, Ndufv1, Nfe2l2, Nfkbia, Nr1i3, Hrg, Oat, Otc, Pabpc1, Park7, Pcdha12, Pcyt2, Perp, Pex11a, Pgrmc1, Pigr,
Plin2, Plk3, Polr2m, Pon1, Ppp2r5a, Prdx5, Prdx6, Prdx6b, Prodh2, Psen2, Psmb8, Psmd1, Ptp4a1, Raet1a, Reep6, Retsat, Rida, Rnaset2a, Rpl19, Rpl37, Rps27rt, Rtn4, Sardh, Serpina12, Serpina1a,
Serpina1b, Serpina1c, Serpina1e, Serpina3g, Serpina6, Serpinf1, Shisa5, Sirt3, Slc22a1, Mup1, Slc25a47, Slc27a5, Slc39a4, Smoc1, Sod2, Xdh, Sqstm1, Stmp1, Surf4, Me1, Tdo2, Tkt, Tmem176a, Tmem176b, Tmem205,
Tmsb4x, Tomm7, Tspo, Tyrobp, Ubc, Ubd, Ugdh, Ugt1a10, Ugt2b5, Uqcrc2, Vnn1, Vnn3, Zfp36l1

Gene set: Nfe2l2 knock-out (male) mouse GSE867 sample 1362
Study: GSE867
